Gene set: asthma DOID-2841 human GSE27011 sample 566
Species: Homo sapiens
Database: Enrichr library Disease Perturbations from GEO
Study: GSE27011
Set type: genes differentially expressed in disease samples or models against controls
Resource: http://www.ncbi.nlm.nih.gov/geo/

Up-regulated or higher (322):
BPI, TULP3, FAM169A, GZMH, XCL2, LIPC, ST6GALNAC4, CAMK2N1, HLCS, RNU4-2, MIR30E, KIF21A, TOX, DNASE1L3, MLC1, GIMAP6, GK5, B3GNT7, TPH1, MDGA1, AGK, ZNF184, SNORD74, MYBL1, TRGV5,
NCR1, ABCA2, SIDT1, PTGDR, BMPR1A, ABI3, FCRL6, KLRC4-KLRK1, PTPRCAP, ABCB1, IL12RB2, SCARNA5, KLRD1, CD8A, OSBPL5, PDZD4, TSGA10, PTCH1, TAS2R4, LPAL2, PLXDC1, GZMA, S100B, RORA, BCKDHA,
RHOC, ZAP70, KLRC3, MIR198, TMEM229B, SH2D1B, SMAD7, TARP, CD244, RTL6, TRMT11, KLRC4, LGR6, COLQ, TPTE2, NMUR1, SNORD94, USP28, TFIP11, CST7, SLAMF7, HOPX, GNGT2, ZFAT, ZNF320,
OTUD6B, CCL4, NCR3LG1, THTPA, TRPV2, CCDC127, LRRC37A, GABPB2, NUBPL, CES1, LRRC37A4P, TGFB2, ARL17B, PLCB1, GIMAP7, XG, GPR21, ERBB2, LOC100049716, NLRC3, TAS2R43, ZNF480, FASLG, TCF4, MTX2,
GKN2, ZNF600, ZEB2, PDGFD, NCR3, PVRIG, HEG1, ELOVL6, SNORA74A, LONRF3, LINC01963, POP5, B3GALT2, PPIL2, SLC41A2, GNLY, CLEC4C, DEFA3, CCDC171, SNORA62, KIR2DL5B, KLRF1, TBX21, SNORA30, SNORD115-32,
NCALD, RPS9, SNORA57, KIR2DL2, FAM153CP, HLA-DRB3, ZFP57, ZBTB16, GZMB, DTHD1, TMEM144, AKAP5, SLC4A10, IKZF2, MATK, NUP85, CX3CR1, KIR3DS1, AHI1, SLA2, IL23R, RBBP9, PADI2, PTMA, TRGV7,
SNORA61, NAA40, SEMA4C, TMA7, PYHIN1, PAXX, ADCY9, SCARNA17, MIR520B, OCLN, IL2RB, SCRN1, SERPINF1, OR2T34, KIF5C, HBG2, GPAM, MDC1, LAIR1, SNORD82, XCL1, KLRB1, LOC100128775, KLRG1, ADGRG1,
KLRC1, PLEKHF1, ANKRD20A11P, RNU2-1, FGFBP2, MXRA7, EDF1, FMNL3, SVBP, PRF1, RASSF1, LINGO2, LINC00299, NPRL2, SNORA65, CLC, ENPP5, KIR2DS4, TYW1, SAMD3, QDPR, CD247, NCAM1, TTC38, KLRK1,
SPRR2D, MIR186, FAM43A, JAKMIP2, GOLGA8N, RAVER2, CRTAM, SIGLEC14, LLGL2, LGALS2, ERMP1, SNORA14A, LOC100128175, AAMP, CUZD1, SYTL2, VTRNA1-1, SPON2, ANXA6, ZNF169, HBZ, TAS2R50, SLC38A5, SLFN12L, LSM2,
PPP2R2B, BNC2, TAS2R60, SNORA20, SCARNA1, ZNF786, FHIP1A, AKT3, SH2D2A, HSP90AA6P, RNF169, MMP9, CCZ1, MMP8, RGS9, CD160, SPATA31A1, KIR2DS2, IRAK1BP1, EOMES, KIR2DL1, PLOD1, TSEN54, SLC44A5, TBC1D19,
KIR2DS1, S100A4, S1PR5, PRDX5, CTSW, ZNF35, TUBA3E, CYP1B1, AVPI1, NKG7, RABL2A, SNORA80E, GOLGA8O, APOBEC3G, KIR3DL2, GZMM, CACNA2D2, AKR1C3, SNORD6, ZNF354A, SNORD116-21, TAS2R46, KLRA1P, PPT2, ST6GALNAC6,
PRSS23, DYNC2I1, PPIAL4C, LOC389834, NPC1, NUP210L, SNORD116-26, SNORA6, GNPTAB, CMKLR1, ZNF594, ARK2C, RPS23, TXK, RAC1, LOC100996333, CRYZ, SNORD116-6, FMN1, ACTR3C, SLC4A4, RNU5B-1, TGFBR3, WDR49, CFD,
FLJ42627, STAT4, WDCP, ASTE1, CLIC3, C1orf21, PER3, KIR2DS5, CEP78, ZNF623, C4BPA, PRR5L, OCR1, NTPCR, GPRIN3, ADRB2, SPMIP2, NME1-NME2, PRKCH, FAH, SNORD116-25, IL32

Down-regulated or lower (278):
JCHAIN MIR24-2 LIPH MARCKS NFKBIZ TPRX1 UQCRB LINC02915 TLR2 PLIN2 RBPMS2 CCDC146 LOC644172 HLA-DQB1 PLK3 SPPL2A MAK CLTC-IT1 SLC44A4 MRPL42 EGR3 CLEC7A AKR1C2 MIR199A1 REM2
RASGEF1B SSTR5-AS1 TSPAN2 RGS1 RNASE3 ARG1 JUN LPCAT2 NFIL3 CIAO2A ICAM1 IFI6 TMEM176A SNORA27 FRMD3 CLEC4E GALNT14 MIR27A IDO1 LAMP3 OMG ADGRG3 CXCL16 SNORA28 PRRG4
SAT1 XKR3 CXCL8 P2RY14 RPE65 MIR26A2 AGAP9 DKFZP434E1119 OR2AE1 NAIP CRISPLD2 SERPING1 TMEM47 CPT1A PF4V1 CMBL MIR22 GNG10 CASP5 C2 GBP4 MIR23A MTHFD2 IDI1 SNORA80B
IFIT3 MORF4L2 RSAD2 SGK1 TREM1 RNASEL CD69 CCNB2 CA6 DOCK4 FUT2BP PMAIP1 KCNB2 OTUD1 ZNF487 ZNF267 SOCS3 S100P FPR2 SESTD1 OR6C65 VSIG10 ERVH48-1 EGR2 HBEGF
RPRM CD9 PER1 MIRLET7F1 LINC00528 CDK11B CCR1 ERF ELL2 FLJ44896 FOLH1 TPTE2P3 SACK1G GK PARP14 GNG11 BASP1 ANXA3 GBP2 IFI44L HLA-DRB4 GSKIP ADM TREML4 FOS
CACNG6 CTLA4 SECTM1 B3GNT5 CSF1 HIF1A AIM2 ZFP36 JMJD1C TNFAIP6 PLAAT2 UBD IFIT5 EIF2AK2 MIR503 PDCD1LG2 TRIB1 LINC02076 HCG27 KLF4 CCNA2 SESN3 OAS3 PLAUR DUSP6
PPP1R15A ALPL TNFSF4 H4C15 CXCL10 CCNL1 TLR4 NRN1 EGR1 OR51I2 DDAH2 DSC2 C3AR1 CFAP45 PLSCR1 BNIP2 CLEC6A IFIT2 PARP9 SAMD9L RUMY4 G0S2 UBE2D1 SNX10 H4C14
FLJ30064 PLOD2 ANKRD22 TP53INP1 DKFZP779L1853 KCNJ15 PDK4 MAFB FOSB IL1B VCPKMT FAS LY96 PP13004 GCM2 GAS6-AS1 TMEM63C IL3RA MIR19B1 PTGS2 SNORD25 BET1 NBPF4 LOC157740 LINC00189
P2RY12 CD274 GBP3 BAG6 IFIT1 SNORD45B LOC100127886 IFI44 NFKBIA NECTIN2 RIPK2 STX11 ZNF503-AS2 EPPIN PELI1 LCE2D EPSTI1 RRP12 CCDC126 FNBP1L TMEM176B LIPA CCDC125 CLIC1 EPCAM
BCL2A1 FLJ27255 HEBP1 TNFSF13B RNF138 CXCR4 FCGR1CP MOP-1 PAPSS1 MB21D2 CALHM5 PTX3 PCDHB16 NKAIN2 TBC1D3F CSRNP1 RNASE2 TREML3P PLEKHF2 ETS2 HERC5 SLED1 HLA-DRB1 FFAR3 CD83
NR4A2 FCRL5 SNORA19 PCDHA13 PLEKHA3 MIR221 FFAR2 AHR DNAJC3 NMI LINC00654 ACSL1 BIN3-IT1 FCAR AKIRIN2 B4GALT5 BEND2 RILPL2 RCN2 KRTAP10-9 GBP5 SEC11C CEACAM1 DACT1 ZFAND1
CARD17P LINC01270 IL1RN
